systemic juvenile idiopathic arthritis (sJIA) (subgroup-extended oligo) DOID-848 human GSE21521 sample 576
Homo sapiens, Enrichr library Disease Perturbations from GEO

Study: GSE21521
Set type: genes differentially expressed in disease samples or models against controls
Resource: http://www.ncbi.nlm.nih.gov/geo/

Up-regulated or higher (360):
ABCA7, ABCG2, ABLIM3, ACAD11, ACCS, ACRBP, ADCY10P1, ADM, AHSP, AK1, AKAP19, ALAS2, ALOX12, ALS2CL, ANKLE1, ANKRD36B, ANKRD55, ANO5, APOBEC3B, AS3MT, ASRGL1, ATG16L2, ATP2B1-AS1, BEND2, BEST1,
BEX3, C14ORF181, C2orf92, CA2, CA6, CAPN14, CAV2, CBLN3, CCDC144BP, CCL3, CCL8, CCN2, CD101, CD19, CD22, CD83, CEACAM8, CELF6, CES1, CHKB-CPT1B, CISH, CLEC12A, CLEC1A, CLEC1B, CMTM5,
CNKSR1, CNST, CORO2B, CPA5, CTSA, CXCL10, CXCL2, CXCL3, CXCL8, CXorf58, CYP27A1, DACT1, DAGLB, DBH-AS1, DEFA3, DEFA4, DGCR8, DLGAP4-AS1, DLGAP5, DSC1, DSP, E2F1, EGF, EGR1, ELAPOR2,
ENO2, EPB42, EPHA1-AS1, EPHX2, ESAM, F13A1, FAAH2, FAM153B, FAS-AS1, FAXDC2, FCGBP, FCGR1CP, FGF13, FHDC1, FKBP1B, FLJ45513, FLJ46875, FMO4, FOS, FOSB, FRMD3, FTH1, FUT1, G0S2, GADD45B,
GAS6-AS1, GDF10, GFI1B, GJB6, GMPR, GNG11, GOLGA8A, GP6, GPR19, GRB14, GRIK1-AS2, GTF2H4, GUCY1A1, GUCY1B1, GUSBP2, GYPA, GYPB, H1-2, H1-3, H2AC18, H2AC8, H2BC4, H2BC8, H4C3, HAPLN3,
HBA1, HBB, HBD, HBG2, HBM, HEMGN, HERC5, HEXIM2, HLA-DRB3, HTATSF1P2, ID2B, IER3, IFI44, IFI44L, IFIT1, IL1B, IL4R, ITGA2B, JPX, JUN, JUNB, KCNMB3, KCNN4, KLF4, LCN2,
LHX4-AS1, LINC00173, LINC00189, LINC00520, LINC00528, LINC00886, LINC00926, LINC00954, LINC01013, LINC01342, LINC01410, LINC01963, LIPH, LOC100129447, LOC100130458, LOC100130938, LOC100190986, LOC100288438, LOC100288656, LOC100288693, LOC100289251, LOC100294362, LOC100422781, LOC100505500, LOC100505608,
LOC100505880, LOC100505946, LOC100505956, LOC100506661, LOC100506777, LOC100506979, LOC100507025, LOC100507110, LOC100507273, LOC100507281, LOC100507397, LOC100507487, LOC100507525, LOC100509683, LOC113230, LOC153684, LOC283788, LOC284336, LOC285074, LOC285178, LOC285181, LOC286190, LOC286367, LOC389906, LOC441528,
LOC613266, LOC644656, LOC645513, LOC729162, LOC729218, LPAR4, LRFN3, LRRC37A4P, LYG1, MAP7D2, MARCHF2, MARCO, MASTL, MATN2, MDS2, MGC40069, MICU3, MIGA2, MILR1, MIR4453HG, MIR570HG, MLH3, MMRN1, MPP1, MPP3,
MUC1, MX1, MX2, MYL4, MYOM1, NAP1L2, NEFL, NEXN, NFKBIA, NFKBID, NFKBIZ, NLRP3, NYAP1, OASL, OCM2, OLFM4, OR2W3, OR52K3P, OSCAR, OVOS2P, OXTR, P2RX1, P2RY12, PAQR6, PARP14,
PARP15, PCDH9, PF4, PF4V1, PFKM, PGBD3, PGGHG, PIK3IP1-DT, PIK3R6, PIM3, PITRM1-AS1, PLGLB1, PLOD2, PLPP5, PM20D1, PNPLA6, PPP1R15A, PROS1, PSRC1, PTGS1, PTGS2, PTPN12, PTX3, RAB13, RAB27B,
RASA4CP, RASGEF1B, RBL2, RBM11, RBM26-AS1, RFPL2, RFPL3, RIC3, RNF157, RNF182, RNF32-DT, ROBO3, RRN3P3, SAMD9L, SAXO2, SCGB1C1, SCN1B, SCO2, SDHAP3, SELENBP1, SELP, SERPINI2, SIGLEC1, SIRAL2, SLC14A1,
SLC24A3, SLC25A37, SLC25A39, SLC35D3, SLC38A11, SLC4A1, SLC7A3, SMIM5, SNCA, SNORA28, SNORD104, SOCS2, SOD2, ST20, ST7, ST8SIA1, STEAP4, SUCNR1, TCEAL9, TCL1A, THEM4, TIGD1, TMEM255B, TMEM272, TMEM45A,
TMSB15A, TNF, TNFSF15, TP53I3, TP53TG3B, TRABD2A, TRBV27, TREML1, TREML4, TRIM58, TSIX, TSPYL5, TUBB1, TYMP, UBXN11, USP18, UTP4, VANGL2, VEPH1, VSTM1, XAF1, XIST, ZFP14, ZFP36, ZFP57,
ZMYND12, ZNF239, ZNF37BP, ZNF404, ZNF514, ZNF561-AS1, ZNF662, ZNF879, ZSWIM4, ZSWIM5

Down-regulated or lower (240):
ADGRG1, AKR1C3, ALDH1A1, ALDH8A1, AP5S1, APOBEC3G, ARHGAP24, ARL6IP1, BCORP1, BNC2, C12orf57, C4BPB, CABLES2, CACNA2D3, CD160, CDH2, CDKN2AIP, CENPK, CFD, CHST2, CLEC4C, CLEC5A, CMTM2, COMMD6, COX7A2L,
CPNE3, CST7, CTSW, CUX2, CX3CR1, CXCR6, DACH1, DCAF17, DCTPP1, DDX3Y, DGKK, DHCR24, DNAJB9, DOCK7, DTHD1, DUSP10, DUSP2, EEIG2, EIF1AY, ENPP4, EOMES, FAM224B, FASLG, FBXO30, FCGR3A,
FCGR3B, FEM1C, FGFBP2, FLJ12120, FOLR3, FPR2, GNLY, GOLGA6L6, GPBAR1, GPR160, GPR180, GSTM3, GTSF1, GUCY2D, GZMA, GZMB, GZMH, GZMK, HCG26, HCG4, HERC2P3, HLA-DPB1, HLA-DQA1, HLA-DQB1, HLA-DRB4,
HOXA1, HP, HPR, HSF5, IER3IP1, IL1R2, IL2RB, IREB2, ITPRIPL1, JCHAIN, KANSL1-AS1, KBTBD7, KBTBD8, KDM5D, KIR2DL1, KIR2DL2, KIR2DL5A, KIR2DS2, KIR2DS5, KIR3DL1, KIR3DL3, KLRB1, KLRC1, KLRC3, KLRD1,
KLRF1, KLRG1, KRT23, KRT72, LAIR2, LBH, LDB2, LDHC, LGR6, LIAT1, LILRA4, LINC00996, LMBRD1, LOC100130872, LOC100133583, LOC100233156, LOC100287529, LOC100288092, LOC100506856, LOC100510495, LOC100996286, LOC101928307, LOC283713, LOC286087, LOC389834,
LOC644450, LOC653739, LOC729296, LRRC36, LYPD6B, MAPK8IP1, MGAM, MGC24103, MINPP1, MIR181A2HG, MIX23, MON1A, MTARC1, MTPN, NCEH1, NEBL, NEK7, NET1, NKG7, NLRP2, NLRP7, NRAS, NUDT11, NUDT3, OLA1,
P2RY14, PALD1, PARG, PDGFD, PDZD4, PDZD8, PEG10, PFN2, PLA2G7, POLR1G, PPARGC1A, PPP1R17, PPP2R2B, PRF1, PRSS23, PSENEN, PSPH, PTGDR, PTRHD1, PVALB, PVRIG, QPCT, RAD50, RBM7, RNF139,
RNF2, RNPEP, RPL23AP7, RPS4Y1, RRAS2, RTL6, S100B, S100P, SCGB3A1, SDHAF3, SELENOT, SERPINF1, SERTAD3, SGCE, SGMS2, SGPP1, SH2D1B, SIGLEC17P, SLAIN1, SLC16A1, SLC7A5, SLC8A1-AS1, SMAD7, SNHG9, SPAST,
SPON2, SPRY2, SPTSSA, SRFBP1, STAG3, TARP, TBX21, TCN1, TEKT4P2, TET1, TGFBR3, THAP1, THBD, TLNRD1, TLR8, TMCC3, TMED2, TMEM117, TMEM176A, TNFRSF21, TNNT1, TOPORS, TOX, TRDV3, TTTY10,
TTTY15, TXLNGY, USP9Y, UTY, VASH2, XCL2, YES1, ZBTB16, ZBTB41, ZBTB6, ZDBF2, ZNF35, ZNF469, ZNF652, ZNF850
